Organism: Homo sapiens
Source: Harmonizome dataset LINCS L1000 CMAP Chemical Perturbation Consensus Signatures
Set type: small molecule perturbation
Association: gene-small molecule associations by differential expression of gene following small molecule perturbation
Measurement: gene expression by L1000 assay

Decreased expression (2):
- SLCO4A1 (solute carrier organic anion transporter family member 4A1)
- CHEK1 (checkpoint kinase 1)

Set: M-344
